Belumosudil (mesylate)_NCI-H2347
Homo sapiens, Harmonizome dataset Tahoe Therapeutics Tahoe 100M Perturbation Atlas

Belumosudil (mesylate) perturbation in NCI-H2347 cell line (Tahoe Therapeutics)

Set type: drug perturbation
Association: gene-drug perturbation associations by differential expression of gene following drug perturbation
Measurement: gene expression by RNA-seq

Increased expression (100):
ITGA2, UBC, HSP90AB1, NPM1, FAM13A, EIF4G2, SDC4, DSPP, RPL4, TPM3, MAP1B, HSP90B1, IGFBP3, ADAM9, UBA6, FTH1, PABPC1, ELL2, H1-0, MSN, TSC22D2, EEF1A1, MYO5B, AHNAK, GRB10,
TMF1, DTNA, FNDC3B, ARRDC3, DSG2, MAL2, INPP4B, FHIP1A, ERRFI1, YTHDC1, MEF2A, MYO10, BNIP3L, CLIP4, NR3C2, RAB11FIP1, MACC1, ANXA1, SLC2A1, TXNIP, NFKBIZ, FXR1, GPCPD1, EIF4G1, HMGN2,
USP3, CCNL1, PDIA4, ERO1A, DYRK1A, NDRG1, TRIO, SRRM1, IRF6, SGMS2, GARS1, KHDRBS3, PPP1R15A, VGLL3, NFKB1, RYBP, CANX, SNX9, DUSP10, MCTP2, PDIA3, RAP2B, RTN4, RAD23B, ANO6,
ARL5B, ATP13A3, B4GALT5, LNPEP, IL6ST, MIER1, FHIT, APLP2, WDR36, RBM33, ZNF292, RNF145, NAMPT, RIOK3, DDX60, FNBP1L, ANKRD28, HNRNPA1, CAPZA2, STEAP4, DHX9, KDM1A, COPA, HNRNPM, PCM1

Decreased expression (100):
PTMA, FTL, TMSB10, RPL35A, ACTG1, TPT1, GAPDH, RPLP1, RPS29, RPL34, EIF1, RPL23, ISG15, RPLP2, HLA-B, RPS13, RPL31, S100A6, S100A10, RPS23, HNRNPH1, RPS24, EXT1, RPL9, RPS8,
RPS25, LIMCH1, IFI27, POTEF, HLA-A, RPS19, ASPH, RPL37A, EEF1D, WSB1, RPL38, IFI6, SLC38A1, LPP, TM4SF1, KPNB1, VIM, IFITM3, TPM4, VCL, ZSWIM6, IFITM1, RPL11, RPS3, CD63,
COXFA4L3, S100A9, RPS16, RPL27A, RPL36A, PKM, RPL37, RPS14, RPL15, RPS27A, ENO2, CAVIN1, UQCRB, GNAS, RPS10, CCND1, RPS21, FBXO32, LMNA, RPL8, SACK1A, SCD, RPL28, HLA-E, LAMB3,
CALM1, RPL7A, RPS27, ANXA2, PGK1, HSPB1, RPS17, ALCAM, ASH1L, TMSB4X, RACK1, EPCAM, MAP3K13, KRT7, MCL1, MYO1E, ARID4B, RBM47, CALR, MYL12A, RPL19, WASF2, IFIH1, NPC2, CTSB
